Peritoneal Mesothelial Static Stretching GSE146953 1
Homo sapiens, Enrichr library RNAseq Automatic GEO Signatures Human

Study: GSE146953
Set type: genes differentially expressed between conditions of a GEO RNA-seq study

Up-regulated or higher (250):
AADAC ABHD17C AC009065.1 AC012358.4 AC096949.1 ACBD4 ACBD6 ADH5 AHR ALDH1A2 AMIGO1 AMMECR1 AMZ2P1 ANKRD33B AOPEP AOX1 AP1M1 APLN APOL3 AQP1 ARHGAP17 ARHGAP20 ARHGEF3 ARHGEF37 ARPC4-TTLL3
ASF1B ASPM ATP7B AURKB B4GALT4 BBS4 BCAM BCL7A BEGAIN BICDL1 BMP4 C1orf198 C1RL C22orf39 C8orf33 CAMK2D CAND2 CARMIL1 CASP1 CAV2 CCDC120 CCDC85B CCNYL1 CD109 CDC20
CDC42EP3 CDCA2 CDCA7L CDCA8 CDH1 CELF2 CELSR2 CEMIP CHAF1B CHEK2 CHLSN CHURC1-FNTB CITED2 COL17A1 CPT2 CRISPLD1 CROT CTD-2132N18.3 CXADR CYP11A1 DAB2 DAPK1 DCAF16 DDHD2 DEPP1
DHRS1 DHRS11 DIAPH2 DNAAF4 EEF1A2 EFHC1 EGR1 ELFN2 ELOVL2 ELOVL7 EPB41L4A EPB41L4B ERBB3 EVPL FAM20A FAT4 FBXL8 FDCSP FLVCR2 FUBP1 FZD4 GADD45A GARNL3 GAS1 GAS2L3
GCA GNPDA2 GPER1 GPR37 H6PD HBB HID1 HJURP HMCES HMGN3 HSPA2 HSPB7 IGFBP3 KCNJ5-AS1 KDR KIF23 KLF2 KLK11 KLLN KNOP1 KNSTRN LANCL1 LATS2 LRRC1 LRRN4
LRRN4CL LYRM9 MAGI2 MAL2 MAML2 MAOA MAOB MAP3K14 MAPK10 MAPKAPK3 MAPRE2 ME3 MECR MEI1 MGARP MGAT4A MGAT4C MKI67 MLLT6 MNS1 MR1 MSLN MTURN MUC16 NAGLU
NAXE NECTIN2 NFIA NHSL1 NMT2 NMU NPR1 NXN OGDHL PALMD PARD6B PARP1 PBX1 PDRG1 PEX3 PHACTR2 PIGZ PLD2 PLEKHA4 PLEKHG3 POC5 PODN PPCDC PRKAB1 PRKAR1B
PRKCB PSRC1 PTN RAB11FIP1 RAD18 RAD9A RARRES1 RBMXL1 REC8 RFX2 RHOF RHPN2 RNF141 ROR1 RP11-458D21.5 RP11-949J7.8 RP4-756H11.5 RP5-1022E24.6 RP5-1052I5.2 SACK1D SAMD10 SASH1 SELENOP SENP3-EIF4A1 SERPINB7
SERPINB9 SERPING1 SGPP2 SLC25A10 SLC25A12 SLC25A16 SLC25A3 SLC26A10P SLC39A8 SLITRK4 SMAD3 SMPD3 SNN SNX18 SPTLC3 SQOR SSH3 SSR4P1 SSX2IP ST3GAL5 STING1 STK33 STON2 TADA1 TATDN2P2
TCEA2 THSD1 TJP2 TLR1 TM4SF1 TMCO4 TMEM129 TMEM151A TMEM178B TPCN2 TPX2 TROAP TTC28 TUBB4A UBE2SP2 UPK3B VAMP2 VWA5A WDFY1 ZDHHC8BP ZFP36L2 ZKSCAN2 ZMAT1 ZNF608 ZSCAN16

Down-regulated or lower (250):
FURIN, ZNF805, SMIM3, SLC33A1, ERG28, FDFT1, ATOSB, FEM1A, LRRC8A, INSIG2, SLC7A11, HMGXB3, FDPS, SCG2, ADAMTS10, AC024560.3, LYSET, XYLT1, TMEM41B, ROS1, ZNG1B, PABPC4L, TNFRSF10B, ZNF691, MMP3,
KIAA0930, CHM, PRNP, DLG4, NUAK1, HYOU1, CDK2AP2, KIRREL1, HS3ST3B1, TAF13, WWTR1, SYNJ2, FMNL3, ZNF587, RP11-467J12.4, COL7A1, CNNM4, MSANTD3, TEAD2, SLC35F5, MRAS, PCDHGC5, IDI1, ZBTB17, CLU,
BHLHE40, MYO10, EDEM1, ZNF137P, DCBLD1, SMAD7, DHCR7, ACLY, SKIL, DNAJB9, LIPG, TNFRSF12A, FNDC3B, TGFBI, FXR2, MEX3D, C16orf46, COL22A1, CH507-9B2.9, C22orf23, RALB, PNMA1, UBE2Q2, SNX27, ADRA2A,
TSPYL3, SLC30A5, MYOCD, POLR1G, EIF1B, SLC9A1, TERF2IP, ANGPTL4, SMG1P5, PPARD, TMTC4, TMEM51, HMGCR, TPST1, P2RY6, UBXN8, SLC7A1, HERC2P3, SMN2, LEMD3, CGGBP1, GFOD1, MEX3A, POLK, C2CD2L,
KDSR, PDCL3, SKI, IL11, NSDHL, GDF15, ZNF2, IPO7, IRGQ, RDH11, SACK1G, TRIP11, ZNF250, GFPT2, INHBA, STARD4, MAZ, PTPN21, P4HA3, FAM114A1, PRDM10, MFSD2A, B4GALT3, MTAP, APCDD1L,
ORMDL2, VPS8, CARS2, TNK2, SLC35E1, MFSD11, PTPRK, PPP1R3B, COL27A1, SOX4, MSMO1, AP1S2, INPPL1, SLC44A1, ANKRD50, SLC19A2, VEGFA, MANF, KANSL1L, UCN2, CDK5, INSIG1, TGFB1, GOLT1B, HOXB2,
ATP6V1B2, PEX6, TMEM217, PCNX1, KCNG1, MPHOSPH6, TXNDC5, OSTC, LDLR, GRB14, ZNF175, CMTM3, BEND6, UCK2, RXYLT1, CHSY1, MSL1, HTATIP2, TSPAN13, SLC35D1, NCBP3, PITPNM1, SPINDOC, FSTL3, DNAJB11,
WNT4, RP11-196G11.1, IER3, SYNJ1, GPX8, LARP6, PMEPA1, ACSL3, SRSF4, FAT3, PANK3, RELT, FAM168A, PDXDC1, PSME4, GPR180, TP53I3, ACTR3, MMD, LRP12, DUSP3, GOPC, WNT5B, CREB3L1, SGCB,
NCS1, HS3ST3A1, SLC1A4, TMEM39A, EFS, ADAMTS14, AP1AR, COL11A1, H2BC5, IL1B, STX12, CCT2, C3orf80, KCTD16, SERTM2, MPP3, GPAM, SERPINE1, PLXNA4, RAB6A, HSD17B7, MARCHF6, POMGNT1, SYNE1, PTMS,
MAPRE3, POFUT4, EIF2S2P4, SLC2A10, SACM1L, PDGFA, DIP2B, NDST2, ZNF576, SMURF1, CLPB, IFNWP19, UBA6, SCD, SERTAD1, MLEC, OPA3, GADD45B, PFDN2, TPM1, TUBA4A, SH3PXD2A, ITPRIPL2, PDIA4, B3GNT2
